Organism: Homo sapiens
Source: Enrichr library LINCS L1000 Chem Pert Consensus Sigs
Set type: genes differentially expressed after treatment with a drug or compound
Resource: https://maayanlab.cloud/sigcom-lincs/#/Download

Up-regulated or higher (249):
LPXN, CEP55, FDFT1, MGAM, SCAND1, MUC5B, EIF1AX, BAG2, SLC14A1, MDFIC, SERPINB6, NACC2, TMEM100, SPINK1, HGF, FOSL2, ENC1, LCN2, PNMA2, MSMO1, MUC16, ARPC1B, TIMM17B, SIK1, CLDN10,
NPTXR, RBBP7, PPP1R13B, NPAS2, ID4, TBX3, SQLE, ZEB2, LRP4, FLNA, DKK1, DZIP1, HMGCS1, COL6A3, MSMB, CCN3, RGS4, TBC1D9, MRPS16, EDNRB, CXCL8, TSPO, MMP1, CSTB, EHD3,
ENO2, CIB1, BACE2, SNAP25, ABCC3, OLR1, NR4A2, PLAU, PCOLCE2, EPHA3, AGR2, DNAJB4, GPX2, PHLDA1, G6PD, AZIN1, CTSB, UPK1B, MICALL2, PLAT, TCN1, SPART, BTK, GEM, TGM2,
EVC, SMC1A, LAMA3, MLPH, KCNJ15, SIGLEC15, MSLN, PYCARD, BHLHE41, TTC3, SPP1, UPK1A, MBOAT7, PSCA, RIN2, NOTCH2NLA, SLC16A4, HSPB8, FADS1, GINS1, STAT6, SLC2A3, STEAP1, BASP1, TOX3,
ANXA9, CARMIL1, GATA6, TRIOBP, IDI1, TRAPPC2, KLK11, CHP1, ECM1, COX7B, VEGFA, STUB1, P4HA1, KAT6B, VCL, CCN1, CSRP2, GPR137B, SYT1, KCNJ16, SULF1, FIS1, GSTP1, PGAM1, ELF3,
AHNAK2, SPRY2, ANXA2, RFC5, DHRS2, AKR1C1, TFF3, TIMP3, SRD5A1, LAMB1, SRC, SQSTM1, S100P, BDNF, CTBP2, SSH3, WNT5A, NBL1, TNFRSF10B, STC1, MID1, ADIRF, RHOB, DHCR24, FXYD2,
PDZK1, UBA1, AKR7A2, MAFF, NR2F1, CDK2AP2, AKR1C2, S100A10, AHR, CFD, PDK4, UGCG, QPCT, ARAP3, ALDH3B1, MATN2, TPI1, ROBO1, GPRC5A, CEMIP, CTSA, S100A11, OFD1, RNF128, ASB9,
HSD17B7, ATOX1, SNRPG, THBS1, ADAMTS1, PRDX2, LPCAT1, DNAJC9, FLRT3, HPGD, CYP24A1, ACAT2, SLC25A1, ZSWIM8, KLK6, CDK16, CES1, NDRG1, VAT1, SDC4, TFPI2, ANXA11, DSTN, KRT13, NQO1,
RAB32, ABCG2, CYP51A1, GSR, APOLD1, IFT25, HMGB3, TESC, SLC38A6, IKBKE, KDM6A, PIR, LTBP1, RBPMS, PPP3CB, EMX2, TCTA, FDPS, CDC42SE1, PAPSS2, MLLT11, BEX1, CDH2, INSIG1, SCD,
MEA1, ACE2, PNMA1, UBL5, SVIL, TGIF1, MGST3, CYP1B1, LSS, TNFAIP3, NTS, NRP1, CXCL1, FGFR3, ALDOC, DBI, CYP3A5, DDAH1, PANK3, DLG5, NDUFA6, SPRR3, DAB2, MAMLD1

Down-regulated or lower (238):
TMSB15A, CXCL9, PLK1, PLCL2, RFTN1, SMAD1, NAT10, PPIG, DRAM1, HLA-DQB1, GIMAP4, CD53, CUL1, SORL1, MYC, ITM2A, SLC39A14, ANOS1, SIRT3, EIF3F, IFITM1, RBP1, MPZL2, FHIT, ACP2,
MAGEA6, RAF1, MT1G, MT1E, KDM5D, PWP1, IL1RN, DDOST, KRT15, PSAT1, QKI, RSL1D1, CADM1, CA2, TRIAP1, LRRC8D, SPARCL1, MT1H, SELENOP, RPS4Y1, GPR37, STOM, CFH, TNFSF4, IDO1,
IL27RA, DDX3Y, WTAP, SSBP2, GPC3, WDR74, ASNS, TLE4, GNAS, CHI3L1, TSPYL5, MT1F, VTCN1, CD40, MFNG, ADAMDEC1, USP9Y, GAL, RORA, CCNB1IP1, SLC39A8, PLA2G2A, PDPN, FBXO11, CDC20,
MAGEA3, PTDSS1, RCN2, TLK2, PSMA1, CD93, MAPK6, FKBP11, REXO2, ASPN, SERPING1, A2M, LRRFIP1, OXA1L, MT2A, GIMAP6, KRT6B, ITGA6, COL2A1, NSA2, COL4A6, CXCL10, MSX1, CEP70, PROM1,
GABRP, CD48, SLPI, MYLK, SLC43A3, GPRC5B, ANXA3, NGDN, USP13, DNAJA3, GEMIN2, FRZB, HBB, DCN, LAMP3, NINJ1, KRT14, MT1HL1, FBLN2, HBD, CRABP1, LTF, MMP7, EIF5A, ACKR3,
NDUFS3, SOX11, SIDT2, EIF1AY, TGFB1, LMO2, VPS51, KRT17, RARRES2, TDO2, C2, NMU, SERBP1, KCNS3, AKAP1, SIKE1, FBXW7, CPVL, SLCO3A1, IFITM3, FOLR1, FEZ1, TPD52, STK10, PTPRZ1,
SLC35D1, LBP, TRAF3IP2, FBL, GIMAP5, JCHAIN, MGP, CHI3L2, POLR3E, PODXL, DSC3, MT1X, CCL8, CD14, SERPINA3, SESN1, PIP, KRT6A, DSG3, PRPF19, GLG1, SCGB1D2, TNFSF10, HSPA8, IFITM2,
PSMC3, GBP1, CELF1, SCUBE2, KRT16, DIRAS3, NARS2, TFR2, DKC1, ABAT, ERGIC2, UGP2, MALL, ZEB1, CLEC2B, RTRAF, EIF2S2, COL4A5, PRMT5, RSL24D1, OXTR, KCTD14, PPP1R1A, GAMT, CCNB2,
SLC16A1, CCT4, IFRD2, KLK5, HS2ST1, SNX10, ABCF2, EPB41L4B, CD59, PON3, CHAC1, ARHGAP45, SERPINB5, ELK3, TUBA4A, KRT5, COPS2, LAPTM5, SFN, NIPA2, METAP2, CXCL14, MAN2A1, APOL3, CASP10,
RBM34, CP, APEX1, REV3L, RRP12, CXCL11, DLK1, CCT8, GRB14, RAB22A, RNASE1, PLBD1, ABITRAM

Gene set: N-benzylnaltrindole
